Organism: Homo sapiens
Source: Harmonizome dataset LINCS L1000 CMAP Signatures of Differentially Expressed Genes for Small Molecules
Set type: small molecule perturbation
Association: gene-small molecule associations by differential expression of gene following small molecule perturbation
Measurement: gene expression by L1000 assay

Increased expression (234):
HSPB8, PLXNB1, MMP7, FOSL2, TNS1, H2BC12, KRT8, ARHGEF3, HPGD, GRN, JUN, ZNF91, AHNAK, MUC1, ARL6IP5, UBXN4, NUPR1, ALDH2, EFNA1, ATF3, TCEAL4, PTGES, BTG2, MME, FOXO3,
P4HTM, CYP4B1, MEIS1, LOX, HBB, CLU, EHD3, BST2, SPINT2, CD47, EMP2, TNS3, IGF1R, SLPI, VWA5A, TM7SF2, BBX, H2AC6, STAT3, ATRX, HLA-B, TUSC3, SLC7A7, GATA6, PLPP2,
SAT1, FOXO4, PDGFD, CFB, AKR1C3, FABP3, MYL9, AKR1C1, ALCAM, SLC1A1, COL1A1, FILIP1L, NPIPB3, MXRA5, SCGB1A1, COL4A5, DCN, SULT1A1, LTB, ATP9A, ATP2B4, SYNE2, BLVRB, MTSS1, GM2A,
DNAJB2, PRSS8, 1060P11.3, GOLGA8A, METRN, S100A14, ABCG1, GPX2, IL1B, TSC22D3, GABARAPL1, MVP, IFITM1, SPINT1, SMA4, GSTM3, SH3YL1, TP53I3, GUSBP3, ALDH3A1, TNFSF10, ADIRF, FHL1, PIK3C2B, PAPSS2,
EGFL6, ITGAV, CBLB, APOL1, MARCHF2, PAM, UBE2H, CAPN1, PPL, RAB25, SELENBP1, SCD, FAXDC2, NDRG1, KRT13, ISG15, CDKN1C, PNRC1, ACKR3, STOM, TNNC1, TENT5A, C1S, GJA1, LAMP2,
SPATA20, CRIP1, STS, AOPEP, NEBL, SLC34A2, VPS13B, PPM1H, LOC100272216, SCARB1, SCNN1A, LDOC1, VTCN1, YPEL5, IRF6, DDR1, CFD, SH3BGRL, BTG1, TMEM59, FOLR1, LIMCH1, PGGHG, SCPEP1, RPL31,
OPTN, KIF2C, CELF2, CD55, FBLN1, MAF, PLAAT4, S100A4, MXI1, SELENOP, SYBU, CXCL5, TGFBR3, ANXA4, CA12, TRIM22, PDCD4, CLDN7, CSTA, KRT4, ORAI3, PDLIM1, PHACTR2, SLC16A7, PBXIP1,
FXYD3, GATA3, LGALS3BP, GPNMB, JUND, KLHL24, TRIM29, H2BC5, CARMIL1, C3, CD24, IGFBP3, GAA, LITAF, PDZK1IP1, CTSD, STXBP2, ZBTB16, COL3A1, IFI27, TPM2, CYB5A, NCF2, KYNU, WFDC2,
DNASE2, AKR1C2, PYCARD, PAK6, ALDH3A2, MFAP5, KRT19, RARRES1, TRIM16, GLUL, HLA-E, RETREG1, ABHD4, NEAT1, XIST, PERP, RASSF2, TPM1, HCAR3, ASS1, VAT1, PTPRF, ZSCAN31, EPHX1, GSN,
BNIP3L, LCN2, OPLAH, F13A1, OLR1, ELF3, SOD2, WBP1L, SULF1

Decreased expression (235):
TM4SF1, SPRY2, PDE4B, LSM6, AURKB, SLC20A1, PSAT1, EGR1, BUB1, APOBEC3B, TACC3, SPDL1, CDK2, ORC6, DONSON, TMPO, RFC3, UPP1, MCM4, TMEM97, SERPINE2, CDC20, LAP3, MCM5, PHLDA1,
SCGB2A2, EIF4EBP1, CSE1L, SPC25, DUSP6, STEAP1, SMC2, PTTG1, MAP4K4, TMEM158, DTL, NCAPG, MYBL2, MCM2, SUV39H1, RFC2, CENPA, RNASEH2A, WARS1, HMGB1, PA2G4, NEIL3, SLIT2, EFHD2, SFRP1,
HBEGF, CCNB1, ATAD2, FOSL1, AZGP1, IGF2BP3, H2AX, PNP, SHCBP1, NEK2, TUBG1, PSPH, USP1, CDCA3, SCML1, RAD51AP1, MCM6, EXO1, KIF23, DCK, HMGB2, GINS1, CDK1, CXCL9, QDPR,
TTK, ACD, NOP56, TPX2, FEN1, RFC4, MKI67, NT5E, DNAJC9, PIMREG, EXOSC9, HSD17B2, PCNA, CCNB2, DBF4, STMN1, KIF4A, CDCA4, ANP32E, SATB2, CDC25A, LMNB1, MCM10, LIG1, TNC,
MYBL1, PLK1, MARCKSL1, PBK, CDC6, PRSS3, ODC1, IER3, ANP32B, BCHE, HMGA1, LBR, POLE2, CDKN3, VRK1, UBE2S, KIF15, MCM3, CCND1, CCL19, NUSAP1, KIF14, PHGDH, FANCG, ITGB5,
IL13RA2, GINS2, FBXO5, BIRC5, UBE2C, RANBP1, MELK, RRM1, GGH, SOX9, FANCI, DUSP4, MALL, CENPF, TRIP13, KIF11, UAP1, MAD2L1, HMGA2, DLGAP5, STX1A, MSH2, TYMS, SEPTIN11, DEPDC1,
SEH1L, NPTX2, MCM7, HJURP, ANPEP, ETV1, ANO1, GTSE1, CDC45, TUBB3, PHLDA2, RRM2, DKK1, RFC5, PRIM1, TUBB4B, FST, NCAPG2, DUSP2, MIS18A, CENPN, RACGAP1, ETV5, PRC1, GPX3,
BRCA1, SMC4, CKS1B, AURKA, H2AZ1, POLR3G, COTL1, EREG, CKS2, DUSP5, ESPL1, ASF1B, DOCK4, TIPIN, DHFR, PCLAF, TOP2A, ELP5, MMP9, NDC80, NSD2, GAL, RFWD3, CXCL14, H4C3,
NETO2, CCNF, NUP93, CHEK2, ASPM, PMAIP1, EZH2, EGR2, SPHK1, CDKN2C, BMP2, SLBP, SPRY4, KIF20A, PSMC3IP, YKT6, NAV3, ZWINT, HMMR, ECT2, NEMP1, CDCA8, MYBPC1, SH2B3, BZW1,
NCAPH, NFIB, FOXM1, KIF18B, SRM, PARP2, CCNA2, CENPU, MAFF, CEP55

Gene list: BRD-K49865102_PD-0325901_MCF10A_24_h_1.11_um
